Organism: Homo sapiens
Source: Harmonizome dataset CM4AI KOLF21J CRISPRi Gene Perturbation Atlas
Set type: gene perturbation
Association: gene-gene perturbation associations by differential expression of gene A following perturbation of gene B
Measurement: gene expression by RNA-seq

Increased expression (227):
MIP, P2RY8, PLVAP, GJA5, AGTR1, TSHB, NYAP2, NR1H4, SLC6A3, CDH5, SLC22A16, CPED1, OVOL3, DNASE2B, CBLN3, MEOX1, ARL5C, PCDHA7, PCDHA1, OR2A5, RGS9BP, CHRND, DUXB, CX3CL1, OR1L8,
TMEM217, UBA7, MEIKIN, C8orf74, COPZ2, PNOC, GNRHR, HMX3, C1orf141, ABCG5, TRIM10, MAGEA3, FGL2, RRAD, OR10A3, AADACL2, DSG3, PAX2, TRPV5, ETV2, CFAP45, OR9H1, GASK1B, TOMT, HTD2,
SQOR, H2BC1, PTH1R, PCDHGA9, GBP2, LTB4R2, H2BW2, EZHIP, LY6S, SPDYE8, IRF2-DT, MAP3K4-AS1, REELD1, CIMAP1D, AKAIN1, MINDY4B, LHFPL7, CCER2, GPR35, MGAT4D, PCDHGC4, ARMC12, STARD6, C9, SAA2,
PLB1, SPDYE16, INSRR, GLP2R, PRG3, HNF1A, SMLR1, TBC1D3B, TFF2, SMPX, FOXC1, ARMCX5-GPRASP2, VSIG8, HTR3C, DYNAP, C1QL2, OR2B11, BIN2, HTR2A, MORC1, CABP5, EBF2, FNDC9, LRRC46, CLIC3,
RNASE11, GOLGA6C, OLFML1, SPRN, ITGAD, ITPKA, ZNF534, PPEF2, ABCA13, FAM25A, LIMS3, LPAR5, PTGDR, SHOX, TCF21, CALHM3, DEFB4A, SYNGR4, CD28, IL25, GPRC6A, PLA2G5, SFTA2, MB, VMO1,
GOLGA8J, EIF4E1B, FCRL4, TPPP3, C16orf78, APOC4, POU2AF1, ENTPD8, NUPR1, EVPLL, RGCC, SST, PRPH, ITGB2, CFI, C4BPA, ACAN, RHOJ, PSD2, SLC22A6, PRG2, ASCL1, RNASE9, NR4A3, NLRP9,
GAD2, ERAP2, AIPL1, SLCO1C1, ANGPTL5, KCNU1, OR4M2, GPR179, CD34, CEP126, ABCC10, RAD54L2, POLR3E, PNISR, ARPC5, PDCD5, NECAP2, CACNG6, GRM2, IFI6, EBF1, BCO2, PRRG1, MRPL34, SLC9A8,
VGF, RPS19, KIFC1, AIFM3, DUSP4, PKD1L3, SERF1A, C17orf78, IL2RB, KLHL31, MFAP4, EMC9, SLC52A2, SLC35G1, RAB11FIP3, TBC1D22B, HPR, MYL12B, LMF2, RPL36, FSD2, TIAM2, TMEM240, MRPL42, IRAG2,
CNTNAP4, HNRNPH3, FAM217B, NMNAT3, MYBPC2, MMP17, HCFC1R1, MRC2, NELFCD, NDUFAF7, TAF6, GPM6B, LIN28B, SFXN4, ATG16L1, ERMAP, BRD2, RAC3, RWDD2B, CINP, ALKBH7, TUBG2, SLC2A10, DRAP1, RPS17,
ZNF582, HPS1

Decreased expression (112):
CERS3, NPIPA2, MEOX2, IL15RA, FOXL2, NHLH1, ECD, ZNF99, SDCBP2, EGFL8, CYP3A7, DBH, GZMM, SGK2, DCAF4L1, C5orf46, CLNK, PIWIL3, FRMPD1, PTPN7, HBZ, ABCC9, STKLD1, RAPSN, TRIM17,
SERPINE1, TOMM20L, SLC22A14, UPK3A, NPAP1, LRRD1, INHBA, TRIM72, TICAM1, NLRC3, TMED6, CYS1, ISL1, TEX19, ANKS4B, ART4, CRYBA1, TMEM275, FGF9, CFP, SP140L, OR14A16, NUB1, PBRM1, STARD4,
ACTL6B, ITFG1, EPN2, MAFK, OR3A2, GALNT3, ZNF791, WDR12, GIN1, ITIH4, DUSP7, TNFRSF21, GNE, ST3GAL5, FSTL3, CSDC2, KCNJ13, ABO, MLIP, MAP3K3, DNAJC6, MFSD6L, PLEKHA5, KPNA6, IDUA,
SOWAHC, C12orf42, SAXO5, ZNF70, AASDHPPT, CADPS, MICU1, PPP1R12B, NKTR, ACOXL, BNIP2, TMPRSS11E, MTFP1, CA10, TRPM2, SHC4, UNC13A, ADAMTS17, PIGH, ANGPT1, KBTBD6, NUDT6, SLC33A1, PPM1A, ESCO1,
DCUN1D1, DCBLD2, UBE2J2, TRIT1, PCDH11X, SPAST, TNS1, FAM110C, CEP43, MSL2, SAMD3, STAMBPL1

Gene list: KDM4F
lysine demethylase 4F (putative) (NCBI Entrez Gene Database, 100129053)
